Gene set: LJP006 PC3 24H-afatinib-10
Species: Homo sapiens
Database: Enrichr library LINCS L1000 Chem Pert
Set type: genes differentially expressed after treatment with a drug or compound
Resource: https://clue.io/

Up-regulated or higher (84):
- AARS1 (alanyl-tRNA synthetase 1)
- ANKRD13C-DT (ANKRD13C divergent transcript)
- ASNS (asparagine synthetase (glutamine-hydrolyzing))
- ATF4 (activating transcription factor 4)
- ATP6V0E1 (ATPase H+ transporting V0 subunit e1)
- AURKA (aurora kinase A)
- BTG1 (BTG anti-proliferation factor 1)
- CAST (calpastatin)
- CBS (cystathionine beta-synthase)
- CDK5RAP3 (CDK5 regulatory subunit associated protein 3)
- CEBPB (CCAAT enhancer binding protein beta)
- CEBPD (CCAAT enhancer binding protein delta)
- CHAC1 (ChaC glutathione specific gamma-glutamylcyclotransferase 1)
- CHI3L1 (chitinase 3 like 1)
- CKS2 (CDC28 protein kinase regulatory subunit 2)
- CLIC4 (CLIC family member 4)
- CRYAB (crystallin alpha B)
- CTH (cystathionine gamma-lyase)
- DDIT3 (DNA damage inducible transcript 3)
- DDIT4 (DNA damage inducible transcript 4)
- DNAJB1 (DnaJ heat shock protein family (Hsp40) member B1)
- DNASE2 (deoxyribonuclease 2, lysosomal)
- DUSP1 (dual specificity phosphatase 1)
- ELF5 (E74 like ETS transcription factor 5)
- ENPP1 (ectonucleotide pyrophosphatase/phosphodiesterase 1)
- EPAS1 (endothelial PAS domain protein 1)
- EPHX1 (epoxide hydrolase 1)
- FADS1 (fatty acid desaturase 1)
- FADS2 (fatty acid desaturase 2)
- FGB (fibrinogen beta chain)
- FOXC1 (forkhead box C1)
- FTH1 (ferritin heavy chain 1)
- GARS1 (glycyl-tRNA synthetase 1)
- GPATCH8 (G-patch domain containing 8)
- HMOX1 (heme oxygenase 1)
- HSD17B11 (hydroxysteroid 17-beta dehydrogenase 11)
- HSPA1A (heat shock protein family A (Hsp70) member 1A)
- HSPA2 (heat shock protein family A (Hsp70) member 2)
- HSPA6 (heat shock protein family A (Hsp70) member 6)
- HSPA9 (heat shock protein family A (Hsp70) member 9)
- IFRD1 (interferon related developmental regulator 1)
- IMPA2 (inositol monophosphatase 2)
- ISLR (immunoglobulin superfamily containing leucine rich repeat)
- JADE2 (jade family PHD finger 2)
- LAPTM4B (lysosomal protein transmembrane 4 beta)
- LARP1 (La ribonucleoprotein 1, translational regulator)
- MBNL2 (muscleblind like splicing regulator 2)
- MCOLN1 (mucolipin TRP cation channel 1)
- MFSD12 (major facilitator superfamily domain containing 12)
- MT1F (metallothionein 1F)
- NEU1 (neuraminidase 1)
- NFATC3 (nuclear factor of activated T cells 3)
- NNMT (nicotinamide N-methyltransferase)
- NPC1 (NPC intracellular cholesterol transporter 1)
- NUPR1 (nuclear protein 1, transcriptional regulator)
- PAPSS2 (3'-phosphoadenosine 5'-phosphosulfate synthase 2)
- PCK2 (phosphoenolpyruvate carboxykinase 2, mitochondrial)
- PCSK1 (proprotein convertase subtilisin/kexin type 1)
- PHGDH (phosphoglycerate dehydrogenase)
- PHYH (phytanoyl-CoA 2-hydroxylase)
- PLEKHB1 (pleckstrin homology domain containing B1)
- PPIC (peptidylprolyl isomerase C)
- PROM1 (prominin 1)
- PSAT1 (phosphoserine aminotransferase 1)
- PSRC1 (proline and serine rich coiled-coil 1)
- PYCR1 (pyrroline-5-carboxylate reductase 1)
- RALBP1 (ralA binding protein 1)
- RHOBTB3 (Rho related BTB domain containing 3)
- RRBP1 (ribosome binding protein 1)
- SARS1 (seryl-tRNA synthetase 1)
- SAT1 (spermidine/spermine N1-acetyltransferase 1)
- SCG5 (secretogranin V)
- SERPINA1 (serpin family A member 1)
- SERPINA3 (serpin family A member 3)
- SLC1A4 (solute carrier family 1 member 4)
- SLC3A2 (solute carrier family 3 member 2)
- SLC7A1 (solute carrier family 7 member 1)
- SLC7A5 (solute carrier family 7 member 5)
- SQSTM1 (sequestosome 1)
- STC2 (stanniocalcin 2)
- TBC1D31 (TBC1 domain family member 31)
- TIMP3 (TIMP metallopeptidase inhibitor 3)
- TPP1 (tripeptidyl peptidase 1)
- YARS1 (tyrosyl-tRNA synthetase 1)

Down-regulated or lower (130):
ACP3, ADAMTS1, ADIRF, ADRB2, AGR2, AHR, AKAP12, ALDH1A1, ALDH1A3, ALDH3A1, AMIGO2, ANK3, ANO1, ANOS1, ANXA3, ARHGAP29, ARHGDIB, ARID5B, ASCC3, ASPH, BMP2, CAMK2N1, CCL20, CCNA1, CCND2,
CCNE2, CCP110, CD200, CD24, CDH6, CFH, COG7, COL1A2, CPM, CRIP1, CRYBG1, CSTA, CTNNAL1, CXCL8, DES, DPYSL2, DUSP4, DUSP6, EED, EIF5A, ELK3, EMP1, F2R, FBLN1, FBN1,
FERMT1, FGFBP1, FHL1, FXYD3, G0S2, GUCY1A1, HCAR3, HES1, HK2, HMGA2, HOPX, HPGD, HS3ST1, IFI16, IFT57, IGFBP3, IGFBP5, IL1B, IL1RN, INHBA, KLK2, KRT13, LGR5, LRRC17, MCM3,
MGLL, MMP1, MMP10, MMP12, MPZL2, MSMB, MXRA5, MYB, MYCBP2, NFIB, NPY, NRIP1, NSG1, PCP4, PLA2G2A, PLN, POLE2, POSTN, PPARG, PPIF, PRKAR2B, PRKCD, PRKCH, PTGIS, PXDN,
RAD51AP1, RECQL, RELN, RGS2, RRM2, SC5D, SCEL, SERPINB2, SERPINB5, SORL1, SOX4, SPDEF, SPON1, SPRR1A, STS, TACSTD2, TF, TMEM100, TMX4, TNFSF10, TRIB1, TSEN2, TSPAN1, TSPAN13, TSPAN6,
TSPAN8, WASF1, WFDC2, WNT5A, ZNF185
